Organism: Homo sapiens
Source: Enrichr library LINCS L1000 Chem Pert Consensus Sigs
Set type: genes differentially expressed after treatment with a drug or compound
Resource: https://maayanlab.cloud/sigcom-lincs/#/Download

Up-regulated or higher (247):
TMEM176A SLC4A4 TNIK SFTPA2 PTGS2 ATG3 GZMK GAA HMGCS2 CD44 MYOF ABCA3 CCT6A PADI2 IRX5 COL8A1 CIT MAPT KBTBD11 PTPA SAMSN1 STEAP3 DPY19L1 MMP9 KCNE4
RRS1 KIF3B COPS7A CXCL12 CLC TYROBP COMP RANBP2 CDH2 GZMB CST7 ACAT2 PARN PLEKHA5 HCK COL4A1 CCDC86 HMGB3 PCDH9 SCO2 FBXO11 ANO10 VCAM1 SGK1 BATF3
SRGN SMPDL3B LMO3 SLC7A5 YKT6 APOLD1 OLFM1 HMG20B BAZ1A NKX2-1 ADGRF5 CEP55 MET PADI3 TGFBR2 FCER1G BUD23 SLC26A3 UBE2S HBEGF CCDC47 JMJD6 CD93 LRRC15 FCGR3B
GGCT ATP8A1 DNAJA3 PTPRD MTDH ATG101 CCL5 FAP SLC39A8 EPHB2 ATP8B1 CRIP2 PFDN4 COL11A1 EIF1AY CDK18 MBIP RAD21 PKP4 ZNF146 HNRNPA2B1 TCIM PNMA2 UBE2A LSM5
AGRN BEX1 TSPAN13 MAP3K7CL GNG11 ARPC5L VOPP1 GOT2 CAVIN2 P4HA1 B3GAT1 CD163 TM9SF3 PCNA GZMH CACNA2D2 SNRPG ALOX5 OTULINL MTERF3 PLCB4 EVI2A KRT7 KIF20A AXL
IMP4 AQP4 CACNA1D ACLY IRF7 FSTL1 HLA-C NTRK2 R3HDM1 SLC34A2 CREB3L1 PIN1 RET ANOS1 NKG7 C1QB ZNF586 SFTPD ACTR3 SLC25A32 MYBL1 THBS1 ZNF160 PON2 ENO2
TNNI2 RPIA GTSE1 EDIL3 CA12 TMX1 RGS1 LIMCH1 ASCL1 FASTKD4 CXCL14 SEMA5A MRC2 SFTPB NRGN KCNJ15 PRODH COTL1 LYZ GALNT7 TPSAB1 SLC26A2 TFPI2 PTPN13 COL10A1
RASSF2 LMNB1 TXNDC9 TNFAIP6 CNPY3 TSPAN4 HOXC10 UTP18 HNRNPU MRPS2 CXCL9 CRYZ DLC1 CCN1 C1QA ITM2C ITGBL1 HLA-B PRKCI ABCC4 HNRNPH3 TLK2 NANS PLEK DAPK1
PPP2R5E FABP5 PDE4A RUNX3 PGGHG PRR7 LASP1 CDH6 IGFBP4 KRT20 NUDCD3 TYMS SATB2 NCALD ALCAM STAB1 CD8A PTDSS1 COL4A2 NNMT PLPP2 HOXD1 STK39 HEY1 PAN2
PPP2R5A PRG2 KCNS3 GREM1 NSD2 CRK PPBP TNS3 MFAP3L PURA WIPF1 TGFB1 POLR2D SH2B2 GDPD5 ZBTB38 BHLHE41 CXCL13 LGALS1 CYTL1 RRBP1 TSLIG3A

Down-regulated or lower (247):
RBP4, ALDH3A2, HAL, VPS28, GLUL, SFRP1, KLK10, EPHX2, SLPI, SORBS1, CFD, CETN2, RHCG, ZNF185, CDC42EP4, STEAP1, AKR1C1, PDLIM4, KRT6A, GATM, SLC6A14, ANXA3, SLC7A7, EPHA3, DNAJB1,
EIF3F, DUOX2, MPZL2, PSCA, AKR1B10, SERPINA3, CCNG2, IFI27, OGN, APOB, TM4SF1, CRCT1, FAXDC2, DHRS9, PALMD, ISL1, GPX3, OXA1L, GULP1, PLSCR3, APOD, F5, RPL10, C7, ALDH1A1,
CDC20, HOXB2, STON1, GABRP, CSRP1, ADGRL2, CLU, FGF9, PIM1, DMD, RARRES1, TACC2, ATP6V1D, CXCL6, EYA1, COG2, MATN2, SERINC5, ABLIM1, ZFP36L2, SIX2, APOA1, SPRR1B, S100P, COL4A5,
HEBP2, CAV2, KLK5, GDPD3, RBP1, ADAM28, OAT, GCNT3, PRSS3, GSTM3, ADGRG2, CFB, KRT6B, RAB4A, MGP, LTF, ALDH1A3, CLTB, TMX4, MGST3, HSPA1A, HSPA6, IGFBP6, HSD11B1, PLPP3,
SRC, JAK2, PEG3, S100A14, SELENOP, DLK1, TIAM1, SERPINB5, EVI5, MEOX2, LY6D, DEFB1, CEP57, IRS1, TPD52L1, PKP1, SERPINA5, WASHC4, NSDHL, BLNK, KYNU, CALML5, PPOX, MAF, IRS2,
AGT, TGFBR3, INAVA, PLAC8, BTG1, LAMB3, DDIT4, PROM1, SERPINF1, PAK1, PDZRN3, SELL, APOC3, RGL1, DCN, MSMB, STK26, KRT16, CSGALNACT1, GATA6, AKR1C2, CD40, LPAR6, KRT5, IL1R1,
GPC3, KRT14, USP15, PCK1, ISG20, BTG2, TBX3, KRT1, CANT1, KLK8, ABCG2, RHOB, VSNL1, LGR4, CLMN, CYP26B1, ARMCX2, SPRY1, ARL4A, GSTA4, ADAMTS1, SERPINB4, MEIS1, YPEL5, LCN2,
GPATCH8, TM4SF4, CDS1, OLFM4, MAGEA6, ALDH1A2, NINL, ARHGEF18, FXYD6, DPYD, LAMC2, EDN3, NID1, CSTA, OSR2, CALD1, PBX1, LYPD3, DKK1, SMPDL3A, SERPINB1, CKAP4, GSDME, ZNF750, LMO4,
IQGAP2, AFP, ISLR, ADH1B, SCML1, AKR1C3, TSPAN8, ATP2B4, AOX1, CIDEC, ZNF423, NUPR1, MAOB, DCXR, APOA2, PNRC1, PRDX6, MTF2, CDA, PCOLCE2, LMOD1, MPP1, LEF1, WIPI2, ALB,
MAFB, TRIM29, CSNK2B, VNN1, SERPINB3, SERPINB2, TENT5A, PLN, IKZF1, HNMT, SPON2, ABCA8, NSG1, GPM6B, EPN2, COL4A6, WLS, SCGB2A1, GAS1, SNAI2, SCGB1D2, PDGFRA

Gene list: Altizide
